# Emergent Restricted Ig-Transmembrane Vsig GSE146311 1

Organism: Homo sapiens
Source: Enrichr library RNAseq Automatic GEO Signatures Human
Set type: genes differentially expressed between conditions of a GEO RNA-seq study

Up-regulated or higher (250):
ANKRD29, STING1, PPP2R3A, SH2B3, GPC4, PGAP6, DRAM1, PGGHG, NRP1, GPX8, PRR5L, SCPEP1, CREB5, TGFB1, CDKN1C, STEAP2, TBL3, AQP5, AGT, FREM2, SOCS3, ME3, SQOR, MROH1, SAMD4A,
PCDHAC2, CRABP2, SERPINH1, CXCR4, PTGS1, RAB40C, FOXL1, HAGHL, SPNS2, IFI27, HSPA12A, GLIS3, THOC6, PKM, SLC16A3, NMRAL1, NME3, BCAT2, PIK3AP1, ST3GAL1, SGPP2, SQSTM1, PIGQ, NR2F1, CAPN2,
S100A14, GALNT5, HMGCS2, LGALS1, HOMER3, SLC16A7, KLK6, VWA2, ADCY7, LARP6, ECI1, PTK7, ANTKMT, CRIP2, TMPRSS13, KLK11, RASAL1, MYO1D, KCNE3, TRAF7, ANXA5, SYT13, SEMA3A, ANXA6, ADAM19,
WDR90, SH3BP4, FRMD6, GABRP, BARX2, TEAD2, NME4, GSDMD, DENND3, STEAP1, LMTK3, LARGE2, RGS10, MPG, TMEM154, COL16A1, MCAM, UNC13D, IFITM3, NCMAP, SDC3, CAPN15, TAP1, GFER, SESN3,
AXIN1, IGFBP7, MLST8, PGM5, PRSS23, WWTR1, PTPRM, CALD1, OASL, PDZK1IP1, PTPN13, ARL4C, TRIB2, CIAO3, SLC6A20, GALNT10, DENND2B, FGFR2, BACE2, HLA-B, MRPL28, AQP3, NFATC2, GJB1, P2RY1,
PRSS2, SALL4, MYO1B, EPHB2, CARD6, CDC42EP2, RAC2, S100A4, MDFI, MRAS, ALDH3B1, RAMP1, PALM2AKAP2, TGFBR3, KCTD5, ANO1, SPNS3, PAPSS2, DNAH5, CFH, TACSTD2, DDX60, TGM2, PGM1, SLFN5,
TNC, TESC, TSPAN4, ABTB3, JMJD8, JDP2, PROM1, CLDN2, NLRC5, SORL1, EEF1A2, ANXA4, TCIRG1, DPYD, RBMS2, RNASET2, RARG, TMSB4X, INPP5D, SPTBN5, DCBLD2, ZNF532, SERPINA3, SPDEF, FLNA,
AXL, SNCG, B3GALT5, BST2, TGFBI, KRT80, MCTP1, PARP10, CMTM3, FLYWCH2, KCNJ5-AS1, TRAP1, CSAG1, TM4SF4, RP11-443P15.2, MRC2, CD55, ETV5, WFS1, TNFAIP2, PLAU, PAM, C4BPB, SLC28A3, IER5L,
ROGDI, BAIAP3, AIF1L, TSPAN5, CELSR1, AKAP12, CDKN2A, ECI2, CNN3, RGS14, DBN1, PCSK9, ROR1, CCND1, SLC4A11, PDLIM7, PLCB4, LAMC2, FGF19, RASSF5, CHTF18, ALDH1A3, DUT, COTL1, PRSS1,
TNFRSF12A, EREG, OTUB2, IFI44, ICAM1, KLK10, ERN2, NDUFB10, AHNAK2, LAT2, GALNT6, UBA7, SLPI, LGALS7B, PSMB8, RHOBTB3, FRMD5, ISYNA1, ST6GAL1, LY6E, MMP7, DCPS, MAGEA12, PLAAT4, SMIM14

Down-regulated or lower (250):
ZNF765 MB21D2 UFM1 MVB12B FAM111B TBX3 AC004980.9 ATAD5 AMOT PHKA2 NOX1 SCML1 REL GTF3C4 TXLNG UTP23 CH507-9B2.4 APPL1 RPS6KA6 ALDH1A1 PTGR1 AKAP11 RP11-536C10.3 ABCA1 CENPC
HOOK1 REG4 CENPE VPS13A ZHX1 BCLAF1 SLC44A1 LIMA1 CFTR VKORC1L1 NPSR1 CDX1 SNX10 TMEM123 SCAF11 PAX6 KPNA5 CA2 ABCC6P1 RPL7P31 BCAP29 ADAMTSL3 ERP44 ADAM32 GCNT1
MUC3A NDUFA5 SLC27A2 ZNF480 VNN1 POTEKP GLB1L2 MYSM1 EIF1AX PGAP1 HSDL2 RTKN2 SETX CNTRL HHLA2 FERMT1 PURB HEPH CEP152 RPS6KA3 PHF14 GLCCI1 RP11-1277A3.2 CCP110 DIAPH3
C1orf21 ROCK2 PARD3B COBL POTEI TMEM168 TAX1BP1 IL34 CLN5 ZNF649 LRRC66 SLC35D1 H2AZ2 DPEP1 ZNF800 CRIP1 ZNF12 RASL11A AZGP1 ZNF600 MCM8 ARL14 OBI1 MUC17 PRELID3B
ZC4H2 SOCS4 PALS2 ANKRD36C ZNF468 ZNF182 HECTD1 SEPTIN7 CEP290 ALMS1 IKZF5 UBN2 RP11-1217F2.22 VAPB KIF20B ABCA5 RPGR HNF4A SNX13 ZNF81 ZNF479 SMC2 MTATP6P1 FAM241A HNRNPA3
ZNF711 KDM1B AADACP1 B3GAT1 IGFBP2 MYEF2 MAN1A1 POF1B PDS5B IHH DDC RBAK DIS3 TDRD7 SMC6 MYCBP2 CYP3A5 MGAM2 SLCO2B1 ZNF138 SCCPDH GATA2 AKAP19 VPS50 XRCC4
AGR3 SLC35A3 BORA ZNG1C XRCC2 EBP A4GALT HPGD LIG4 LRRCC1 COCH TMEM45A RASEF NIPBL KIAA1328 TPST2 TRIM24 MUC12 CHIC1 XK RP11-307P22.1 MTERF1 GPRIN3 CHD1 ODR4
LGR4 EEA1 GNAQ ZNF107 E2F8 TAF9B UBR3 NOL8 ARHGAP42 MT-CYB MKLN1 HELZ DNTTIP2 SMC4 AKAP9 RMI1 CEP295 POLR1F TUT7 KALRN LPCAT2 RHOU SCML2 BIRC2 MT-ND2
ABITRAM USP12 HOXA9 ACSL4 SMC5 OTULINL FIGNL1 PIK3R1 RAD50 CEP78 DDX46 CCSER1 PCMTD2 TBC1D8B TSPAN13 ANKH SLC23A3 ZNF92 FBP1 PTAR1 FAM13B KRIT1 CKAP2 RAPGEF5 RAVER2
SLITRK6 KBTBD2 DNAJC2 ZNF326 ZNF733P ZNF334 ZNF615 FGF9 TUBB7P NOP58 TPPP CBX3 ZNF117 ING3 SLC38A5 CHRD AC113404.1 NPIPA7 ERCC6L2 PTP4A1 ROCK1P1 CDX2 KIF13A PUS7L BDP1

Study: GSE146311
